Organism: Homo sapiens
Source: Harmonizome dataset Tahoe Therapeutics Tahoe 100M Perturbation Atlas
Set type: drug perturbation
Association: gene-drug perturbation associations by differential expression of gene following drug perturbation
Measurement: gene expression by RNA-seq

Increased expression (100):
LMO7, MYOF, CD55, TRIO, MYH9, MBNL1, PLEC, FLNB, MBNL2, PDE4D, ITGA2, MACF1, MEF2A, FNDC3B, MSN, PALM2AKAP2, SULF1, FOXP1, PHLDB2, CLU, DPYD, CD44, HSP90AB1, ARHGAP21, HIVEP2,
AHNAK, IL1RAPL1, PTK2, NFATC2, KRT17, GPRC5A, DST, DOCK5, APLP2, TSC22D1, PALLD, RAI14, NEK7, TGM2, PPP1R15A, SEPTIN9, SMAD3, KLF5, ASPH, RNF217, JMJD1C, MECOM, AOPEP, BARX2, STC1,
PRELID2, MTSS1, DOK5, ARRDC3, ZEB1, FN1, CRIM1, TPM3, AKAP13, FOXO1, MYO10, EXT1, PSD3, LNPEP, ANO6, NRG1, PICALM, SMG1, ST3GAL6, ZSWIM6, GRB10, NR3C1, PTPN13, CDKN2A, ASAP2,
CUL4B, PDLIM5, ZC3H11A, RASAL2, RICTOR, DHFR, SAMD9, SLC5A3, ETS1, RIN2, CEP250, CTNNA1, FLNA, HSPH1, HNRNPU, TLN1, EFNA5, HSPA8, BHLHE40, EIF4G2, DOCK9, SEMA3C, PTPN14, AMOTL1, SPTAN1

Decreased expression (100):
TIMP3, PTMA, HLA-B, TPT1, GAPDH, B2M, IGF2, RPL35A, HM13, RPS24, S100A10, HSP90B1, RPL37A, EGR1, RPLP2, RPL31, MT2A, RPS21, POTEF, FTL, RPS8, YWHAB, RPS13, TMSB10, GNAS,
IFI6, RPL34, SERPINE1, RPL36A, RPS27A, CAVIN1, HSPA5, RPS25, ACTG1, VDAC1, RPLP1, TPM4, ZRANB2, MDK, ZMYND8, IER3, PODXL, PTP4A2, SPINK5, RPL9, ABI3BP, RPL11, S100A6, RPL7A, IFITM3,
ALCAM, SH3BGRL3, RPL26, RABGEF1, RPS23, WSB1, RPL38, PSMA7, EIF1, TMEM165, SLC25A5, MYL12B, CST3, RPS6, CSTB, FSCN1, ZNFX1, SEC31A, NDRG1, IFI27, VIM, RBM25, NT5C2, CAP1, TM4SF1,
PLTP, S100A11, ZFP36L1, RPS15, CHCHD2, HLA-A, SLC25A37, LAMC2, CAPZA1, RPS29, POMP, SP100, ISG15, LITAF, RALY, HELZ2, LMNA, NECTIN4, RPL37, UQCRB, HNRNPH1, S100A2, GUK1, CTSD, ANKHD1

Set: Tolcapone_Hs 766T
Tolcapone perturbation in Hs 766T cell line (Tahoe Therapeutics)
